# Proximal-Distal Patterning Endoderm Restraining GSE129177 1

Organism: Mus musculus
Source: Enrichr library RNAseq Automatic GEO Signatures Mouse
Set type: genes differentially expressed between conditions of a GEO RNA-seq study

Up-regulated or higher (248):
4930447C04Rik, 4930521O11Rik, 8030474K03Rik, Abcb9, Abhd12b, Abhd2, AC182748.3, Acsl4, Acsm2, Afp, AI481877, Ak1, Akr1c12, Anxa8, Ap1s3, Apoa1, Arhgef18, Asns, Ass1, Atf7ip2, AU022751, Bst2, Caps2, Cbx7, Ccnb1ip1,
Ccng1, Cd209c, Cd6, Cd74, Cdkn1a, Cebpa, Cfap70, Cgref1, Ckm, Ckmt1, Clu, Clvs1, Cmah, Cntn5, Col6a5, Cox6b2, Crygn, Ctsh, Cyct, Cytl1, D1Pas1, D630023F18Rik, Dazl, Dcaf8l, Ddc,
Ddit4l, Dglucy, Dhrs7, Dmrtb1, Dnah7a, Dram1, Eda2r, Efcab3, Ell2, Enpp6, Erdr1x, Fam178b, Fbp2, Fermt1, Fkbp6, Fmo1, Fthl17b, Fthl17c, Fthl17f, Gabrg3, Gcnt1, Gdf15, Gjb1, Glrx, GM10040,
Gm11427, Gm12191, Gm12591, Gm15217, Gm16570, Gm17067, Gm17131, Gm17132, Gm2011, GM21897, Gm2832, Gm2897, Gm29216, Gm3052, Gm3468, Gm42927, Gm43540, Gm45105, Gm4779, Gm4870, Gm5590, Gm6641, Gm7061, Gm7340, Gm9,
Gm973, GM9864, Gm9956, Gpat2, Gpx2, Gstp2, H2-Eb1, H2-T27, Hamp2, Hepacam, Hes7, Hormad2, Hoxb9, Hsf2bp, Id2, Ifi213, Iyd, Kif24, Klhdc7a, Krt23, Lamtor3l, Laptm4b, Lhx2, Lrrc8d, M1ap,
Mab21l4, Mael, Magea13, Mageb4, Map3k15, Mapkapk3, Mat1a, Matn1, Mlph, Morc1, Mov10l1, Mt1, Mt2, Mx1, Nlrp10, Noct, Nopchap1, Patj, Pierce1, Pign, Piwil2, Pkd1l2, Pld1, Pmaip1, Pnma5,
Pnma6e, Pof1b, Pou4f1, Ppp1r3a, Pramel13, Pramel3e, Prr23a3, Psg23, Psg29, Qrfprl, Rab3gap1, Rasd1, Rd3, Rec8, Reg2, Rhox13, Rhox2a, Rhox2b, Rhox2c, Rhox2d, Rhox2e, Rhox2f, Rhox2h, Rhox4a, Rhox4b,
Rhox4d, Rhox4e, Rhox4g, Rhox5, Rhox6, Rlbp1, Rnf183, RP23-202K1.1, Rpl10l, Rpl39l, Saxo4, Sectm1a, Sema3c, Serpinb1c, Sftpa1, Sftpc, Sgip1, Sgms1, Sh3tc2, Slc17a7, Slc22a1, Slc25a31, Slc28a2, Slc38a6, Slc39a8,
Slc47a1, Slc9b1, Slco1a6, Slco2a1, Slco4c1, Sohlh2, Sprr2a2, Stra8, Strc, Stx18, Syce1, Sycp1, Taf7l, Tenm1, Tex11, Tex13b, Tex15, Tex19.1, Tex19.2, Thbd, Tm9sf5, Tmc3, Tmed6, Tmprss11b, Tnip3,
Trap1a, Trp53inp1, Trpm2, Ttll2, Tuba3a, Tuba3b, Uba1y, Upk3bl, Vgll1, Wbp2nl, Wdr31, Wdr49, Xlr, Xlr3a, Xlr3c, Xlr4b, Xlr4c, Xlr5a, Xlr5b, Zfp1004, Zfp575, Zic5, Zscan10

Down-regulated or lower (250):
Vwa2, Pard6g, Gm10327, Gm10642, Cer1, Ptpn11, Cactin, Slc29a4, Irx2, Fam53b, Gm12286, Wdr86, Pag1, Nbl1, Btbd6, Hunk, Kif12, Lrfn4, Gm10259, Esrp2, GM26602, Dhcr24, Dennd1c, Dact1, Klhl25,
Vgll4, Ago1, Ccnd2, Doc2b, Fhip1a, Pth1r, Ccnd1, Thsd4, Sptbn2, Cxxc1, Edn3, Sars2, Hspa1l, Adcy7, Ntn4, Faxc, Mid1ip1, Nudcd3, Cep131, Gm17782, Rasl11b, H2-T7, Pcnx1, AI661453, Ptch1,
Gm5898, Mb21d2, Rpl3, Arvcf, Gm27029, Rcan2, Pet117, Gm14438, Wdr4, Cplx2, Mcm2, Ltf, Itih2, Prom1, Irx5, Tmem121b, Gm12397, Dusp16, B4galnt4, Gm6728, Pold1, Crocc2, Plekhg3, Gm12411, Eya1,
Ift27, Sall4, Gm8116, H2-T5, Med22, Ptch2, Entpd3, RP23-145I16.3, Ankfn1, Inip, Dclk2, Ints15, Hk2, Tbx1, Trpv6, Slc11a2, Fgfr3, Nr2f6, Tbc1d24, Rflna, Aatk, Fbxl14, Sema4f, Rasgrp1, Ldlr,
Gm28661, Arrb1, Plxnb1, Ets2, Gm16042, Grem2, Nuak1, Gm12918, Col4a6, Ano1, Il15, H2-Q1, Atp8a1, Gm21451, Thbs1, RP23-179K7.3, Arhgap28, Fgd2, Myo5c, C2cd4a, Tiparp, Crocc, Zxda, Med16, Bysl,
Gm20517, Nt5dc2, Samd10, Epha8, RP24-267I21.3, Vac14, Dkk3, Gm10288, Camp, Oaf, Mex3d, Apcdd1, Dpysl5, Gm6659, Pde12, Hsd11b2, Sms-ps, Fzd5, Cpn1, Glcci1, Pla2g1b, Kctd15, H2bc27, Ercc2, Gucy1a1,
Alms1-ps1, Klhl34, Kank1, Dnmt1, Rgma, Irx1, Axin2, RP24-229E19.1, Rhob, Zfp775, Shh, S100a9, Nkain1, Pkp4, Pold3, Notum, Zfp280b, Smoc2, Wee1, Uhrf1, Ctsz, Adamts20, Hip1r, Ccdc88c, Irx3,
Fgfr2, Grb10, Foxl1, Lrch4, Kcnk16, Tbc1d16, Gm10241, Rpl30, Gli1, Xylt2, Myof, RP23-325D10.3, Arhgef10l, Arnt2, Fblim1, Vash2, Spring1, Greb1l, Hhip, Ttc6, Rassf10, Celsr2, Gm15191, Gm7887, Foxa1,
Afap1l2, Lcn2, Dennd11, Gprc5b, Tgfb3, Arhgef19, Lrrk1, Ablim3, Psenen-ps, Celsr1, Eva1a, Zbtb12, Ccdc154, Aqp4, Mvd, Npepl1, Jun, Dhx30, Marveld3, Ankrd33b, Acly, Gm5473, Nedd9, Ntn1, Mycn,
Dusp9, Rps8-ps2, Cdh16, Rerg, Slc5a11, Rnpep, Map3k11, Ptgfrn, Cgnl1, Efhd2, Ptges2, Gm10443, Gm20431, H2ac23, S100a8, Rflnb, Cd83, Simc1, Cecr2, Rap1gap2, Tmprss2, GM20671, Foxf1, Fra10ac1, Clec16a

Study: GSE129177
